Organism: Homo sapiens
Source: Enrichr library RNAseq Automatic GEO Signatures Human
Set type: genes differentially expressed between conditions of a GEO RNA-seq study

Up-regulated or higher (250):
ACE, ACTA2, ADAM8, ADGRA2, ADGRE2, ADGRG1, ADRM1, AEN, AHNAK, ANKRD28, ANTXR2, ANXA1, ANXA2, AQP2, ARRB2, ARRDC2, ASAH1, ATP6V1F, BAX, BBC3, BIN1, BMF, CABLES1, CAP1, CAPG,
CAVIN1, CBS, CCNB1IP1, CD276, CD34, CD44, CD52, CD53, CD55, CD63, CD68, CD82, CD99, CDH24, CDKN1A, CEBPA, CHORDC1, CHST11, CKAP4, CLC, COL6A2, CPT1A, CRHBP, CSF1, CST7,
CTSA, CTSB, CTSD, CTSZ, CXCL8, CYFIP2, CYTH4, CYTIP, DDB2, DNAJC1, DUSP3, ECM1, EDA2R, EEF1A1, EEF1G, EEF2, EFCAB14, EGR1, EIF3CL, EIF3D, EIF3H, EMILIN2, EMP1, ENO1, EPAS1,
EVI2A, F11R, FAM117A, FBXO7, FRY, FTH1, FTH1P2, FTL, GAB2, GAS7, GBP2, GBP4, GDI2, GM2A, GNA12, GNS, GPX1, GTF2H1, GUCY1A1, GYG1, H2AC19, H2AC6, HDAC5, HEXA, HLA-A,
HLA-B, HLA-C, HLA-E, HSP90AA1, HSPA1A, HSPA1B, HSPA8, HSPH1, ICAM3, IDS, IFI30, IGHM, IL16, IL33R, IL3RA, IL6R, INHBA, ITGA3, ITM2C, KCNAB2, LAMP1, LAPTM5, LATS2, LBH, LCP1,
LGALS1, LIF, LPAR5, LPXN, LRP10, LRRC75A, M6PR, MAPKAPK3, MBOAT7, MBP, MFAP4, MICAL2, MMP2, MSN, MTUS1, MYCN, MYL12B, NEU1, NFATC1, NOMO3, NOP53, NOTCH1, NR4A1, NSA2, NTRK1,
ODC1, OSBPL6, P3H3, PA2G4, PALM2AKAP2, PCNX2, PHLDA3, PIK3AP1, PIK3C2B, PIK3IP1, PLEC, PLIN2, PLP2, PPP1R15A, PPP1R16B, PRMT5, PROM1, PSMC2, PSMD1, PSMD3, PSME4, PSTPIP2, PTK2B, PTPN6, PTPRN,
RAB13, RAPGEF1, RASA4, RASAL3, RBPMS, RCSD1, RDH10, REN, RENBP, RFLNB, RHBDF1, RNF130, RP11-438J1.1, RPL11, RPL24, RPL36, RPL36A-HNRNPH2, RPL4, RPS27L, RPS6, RRN3, S100A11, SARAF, SDK2, SEMA7A,
SEPTIN1, SERPINB1, SERPINI1, SFXN3, SH2D2A, SH3BGRL3, SH3TC1, SIGLEC6, SLC2A3, SLC38A1, SLC39A1, SLC45A3, SMCR8, SNHG32, SORL1, SPP1, SQSTM1, SRGN, ST3GAL4, STARD9, STIMATE, SURF4, TAF7, TAX1BP1, TBC1D3H,
TFE3, TIMP1, TMBIM1, TNFRSF10B, TNFRSF4, TNIP1, TPM4, TPP1, TPSAB1, TPT1, TRBC2, TRIM22, TWF2, UBC, UBE2Z, UBXN1, UXS1, VASH1, VGF, VIM, VSIR, VWA5A, ZACN, ZMAT3, ZNF48

Down-regulated or lower (250):
COL18A1, NECTIN1, SPTBN2, HDAC10, NCF4, MTATP6P1, ACACA, FBF1, ZNF789, FAM193B, NKTR, LENG8, CPXM1, PF4, PPP1R14A, STAG3L3, SLCO4C1, WASH5P, MT-CO3, COL5A1, EPB42, ELANE, RP11-458D21.5, FASN, MTCO2P12,
KCNH2, MTRNR2L11, TPM1, ENOSF1, DMTN, DDX11, PKD1P1, ABCG1, ALAS2, MFSD2B, RASGRP2, HAUS5, PDCD4, RASGRP4, FBN1, RP11-109L13.1, E2F8, PCGF3, ZNF37BP, PCSK9, CLCN4, MT-ND6, PRTN3, DOK3, MIGA2,
ALAD, GIPC3, BEX3, SGPP1, DSN1, CSAD, CTD-2410N18.5, DENND10, DENND3, CTTNBP2, NBEAL2, CREBZF, MYO15B, RYR3, INTS6L, ARHGAP33, FREM1, MEST, GATA1, TRIM17, ULK2, NFATC2, SELP, MTRNR2L4, MYLK,
PNN, PLEKHG3, MTND2P28, HBB, SUGP2, FYB1, FUS, ATP7B, ITGB4, GOLGA8B, CA1, INSIG1, MAN2A2, HBA1, MT-CYB, GIGYF1, RP11-15K19.2, EHBP1L1, MT-ATP8, ITGA2B, ALDH1A1, EPX, HNRNPH1, LINC03040, EPOR,
CSF3R, RIF1, MACROD1, CYP2D6, GAD1, ABCA1, PABPC1L, CEP131, DHRS3, MICALL2, MUC1, DNAJA4, ESPN, POU6F2, LPCAT3, TRAPPC6B, MED16, SPC24, D2HGDH, FAM157A, MXRA8, CIT, NPIPB4, SRRM2, ATAD5,
MTRNR2L10, XK, TSPAN32, MT-CO2, KEL, ESPL1, AC092933.4, LTBP1, METTL22, ZNF331, SELENBP1, MTHFR, MT-ND2, CENPT, TGM2, C21orf58, P2RX5, SLC25A45, CHTF18, MT-ATP6, FANCA, CDH1, GTF2IP1, TFR2, RNASE1,
HELLS, OBSCN, MTCO1P12, SREBF1, MYLIP, RP11-235E17.2, ATG16L2, SIVA1, NMU, MTCO3P12, SLC2A5, SULT1A3, DNHD1, SLC2A14, GSE1, APOE, UNC13D, FN3K, HNRNPH3, CLCN6, KNTC1, CAPRIN2, RP11-274B21.3, NDUFC2-KCTD14, MPIG6B,
AC125232.1, YJEFN3, LDB1, MT-ND5, MT2A, MT-ND1, ZFPM1, RBPMS2, RAB44, CHKB, PRDX2, AHSP, MTCO1P2, ELOVL6, MTND4P12, MTRNR2L12, MTRNR2L8, ADAMTS14, GP1BA, FADS1, WDR97, PLCXD1, WDR90, MSH5, POLE,
NHLRC2, MTSS1, GLYCTK, CCDC88A, MT-ND4L, MTRNR2L1, MTRNR2L3, TRIB2, MTRNR2L6, MKI67, MBOAT2, SLC22A23, TLCD4, TNXB, AZU1, PPT2, SPTA1, ENGASE, IGHA1, LSS, FDPS, CNRIP1, RNASE2, IGLL1, PKLR,
CENPE, FANCD2, ST6GAL2, DIPK1B, RREB1, CCDC14, SFI1, ORC6, SCD, SEMA3C, RP11-206L10.2, RIPOR3, MT-CO1, PTGER3, MT-ND3, FAM178B, SCNN1D, ADD2, RFX1, TUBB2A, MT-ND4, GPT, SMG1P5, MPO, ZMYND8

Gene set: Sickle Endonucleases Donor Templates GSE131387 5
Study: GSE131387
